CPC006 SW480 6H-importazole-60.0
Homo sapiens, Enrichr library LINCS L1000 Chem Pert

Set type: genes differentially expressed after treatment with a drug or compound
Resource: https://clue.io/

Up-regulated or higher (89):
- ZNF287 (zinc finger protein 287)
- DICER1 (dicer 1, ribonuclease III)
- MOG (myelin oligodendrocyte glycoprotein)
- ATP2B1 (ATPase plasma membrane Ca2+ transporting 1)
- KAZALD1 (Kazal type serine peptidase inhibitor domain 1)
- CASP1 (caspase 1)
- ERG (ETS transcription factor ERG)
- ITGA5 (integrin subunit alpha 5)
- DNM1L (dynamin 1L)
- CACNB2 (calcium voltage-gated channel auxiliary subunit beta 2)
- CA14 (carbonic anhydrase 14)
- CEP68 (centrosomal protein 68)
- KCNJ12 (potassium inwardly rectifying channel subfamily J member 12)
- HLF (HLF transcription factor, PAR bZIP family member)
- ANKRA2 (ankyrin repeat family A member 2)
- CNTN1 (contactin 1)
- GGCX (gamma-glutamyl carboxylase)
- IL17RC (interleukin 17 receptor C)
- TBP (TATA-box binding protein)
- COIL (coilin)
- ART1 (ADP-ribosyltransferase 1)
- AAK1 (AP2 associated kinase 1)
- DPT (dermatopontin)
- ENTREP3 (endosomal transmembrane epsin interactor 3)
- GRIK1 (glutamate ionotropic receptor kainate type subunit 1)
- ATXN10 (ataxin 10)
- AFF1 (ALF transcription elongation factor 1)
- PTK2B (protein tyrosine kinase 2 beta)
- IL13RA1 (interleukin 13 receptor subunit alpha 1)
- ID3 (inhibitor of DNA binding 3)
- LOXL3 (lysyl oxidase like 3)
- ZNF813 (zinc finger protein 813)
- LRBA (LPS responsive beige-like anchor protein)
- JPT2 (Jupiter microtubule associated homolog 2)
- FBXL12 (F-box and leucine rich repeat protein 12)
- EPHA3 (EPH receptor A3)
- CD58 (CD58 molecule)
- PHGDH (phosphoglycerate dehydrogenase)
- CLU (clusterin)
- ADGRE5 (adhesion G protein-coupled receptor E5)
- PKLR (pyruvate kinase L/R)
- DCAF11 (DDB1 and CUL4 associated factor 11)
- ADAMTS8 (ADAM metallopeptidase with thrombospondin type 1 motif 8)
- ATXN2L (ataxin 2 like)
- AP1M2 (adaptor related protein complex 1 subunit mu 2)
- ZNF816 (zinc finger protein 816)
- FOXC2 (forkhead box C2)
- MIA2 (MIA SH3 domain ER export factor 2)
- RAD51C (RAD51 paralog C)
- HLTF (helicase like transcription factor)
- LAP3 (leucine aminopeptidase 3)
- RAD50 (RAD50 double strand break repair protein)
- NOTCH1 (notch receptor 1)
- BATF (basic leucine zipper ATF-like transcription factor)
- PHKB (phosphorylase kinase regulatory subunit beta)
- APOE (apolipoprotein E)
- NPRL3 (NPR3 like, GATOR1 complex subunit)
- COPZ2 (coat protein complex I subunit zeta 2)
- AK2 (adenylate kinase 2)
- DDX31 (DEAD-box helicase 31)
- DERA (deoxyribose-phosphate aldolase)
- ENSA (endosulfine alpha)
- EAF2 (ELL associated factor 2)
- INHBE (inhibin subunit beta E)
- DSG2 (desmoglein 2)
- NUDT21 (nudix hydrolase 21)
- CCR9 (C-C motif chemokine receptor 9)
- UBQLN2 (ubiquilin 2)
- CEP104 (centrosomal protein 104)
- RFC2 (replication factor C subunit 2)
- HEBP1 (heme binding protein 1)
- ZNF814 (zinc finger protein 814)
- KARS1 (lysyl-tRNA synthetase 1)
- WASHC4 (WASH complex subunit 4)
- ADH5 (alcohol dehydrogenase 5 (class III), chi polypeptide)
- RENBP (renin binding protein)
- BCLAF1 (BCL2 associated transcription factor 1)
- CEACAM1 (CEA cell adhesion molecule 1)
- NPAS1 (neuronal PAS domain protein 1)
- KXD1 (KxDL motif containing 1)
- ARID5B (AT-rich interaction domain 5B)
- PLEKHH3 (pleckstrin homology, MyTH4 and FERM domain containing H3)
- CLN8 (CLN8 transmembrane ER and ERGIC protein)
- AQP1 (aquaporin 1 (Colton blood group))
- AGL (amylo-alpha-1,6-glucosidase and 4-alpha-glucanotransferase)
- P2RY13 (purinergic receptor P2Y13)
- CLEC16A (C-type lectin domain containing 16A)
- TAF1A (TATA-box binding protein associated factor, RNA polymerase I subunit A)
- CDKN1C (cyclin dependent kinase inhibitor 1C)

Down-regulated or lower (63):
ALPG, ARFIP1, TNFRSF21, PSMD10, CTTN, GFRA2, GPLD1, AHCYL2, CALY, GUCY1B2, CYP39A1, FPGS, ASS1, KRIT1, GNA11, GABRR2, AVEN, ZSCAN18, ADD3, MBNL1, ADAMTS2, BUB1, ZSCAN2, WASF3, TCF12,
CREBBP, DLK2, CUL9, SMARCC1, PPID, COX7C, CCDC88A, MYCBP2, IREB2, CA5BP1, CAPN10, CLDN18, C2CD2, NALF2, PTPN13, FGA, DDX3X, ALOX5, ITGB4, HES1, APBB2, RMC1, RAB11FIP2, CHD3, DDX17,
CCDC7, H3C8, FAM222B, ERG28, CDKN2A, CYP3A43, DSP, GAP43, EZR, ATP6V0A1, BMP7, CDK1, MTCL2
